Set: CPC012 ASC 24H-BRD-K63245238-10.0
Species: Homo sapiens
Database: Enrichr library LINCS L1000 Chem Pert
Set type: genes differentially expressed after treatment with a drug or compound
Resource: https://clue.io/

Up-regulated or higher (40):
ATP6V0C, NPAS2, TDRD3, KRT4, DKK3, NPRL3, GNG5, NUDT7, ATP4B, ZBTB24, TXNRD1, CTNNAL1, ALPG, GYS1, IMPG1, HNRNPH2, LARP1, DYNC1LI2, INO80B, RAB5A, IREB2, B9D1, HNF4A, ITGB1BP2, OGFOD1,
PMVK, KCNK5, AGK, ARFGAP1, G6PC2, MAP7D1, IFRD1, SOS2, HNRNPF, IGHA1, YME1L1, IL12A, FGFR4, KAT8, HGD

Down-regulated or lower (27):
ABCD1, ADAR, AHCYL2, APOE, APOOL, AQP1, ATP5PO, BAZ2A, BLNK, BLOC1S1, CAT, CD33, CDC14B, CDH2, CLNS1A, DENND1A, DRD1, FPGT, GH1, GPC4, LYN, NRIP1, NTRK2, PAK4, POLE2,
PUM2, TSEN2
